Organism: Homo sapiens
Source: Enrichr library LINCS L1000 Chem Pert
Set type: genes differentially expressed after treatment with a drug or compound
Resource: https://clue.io/

Up-regulated or higher (37):
ACO2, ADCY2, AKAP13, APOE, ARHGAP11A, ARHGAP22, ATP2A3, BCL2, BFAR, BRD4, BTN2A1, BTN3A2, C5, C6orf15, C6orf62, CASKIN2, CCDC25, CENPN, CHD4, CLCN6, DNAJB4, DPYD, EBNA1BP2, EHMT1, ETF1,
EYA2, FAM149B1, FBXO9, FGA, HLA-DRA, MTCL1, MTCL2, OLFML2B, PSRC1, RAP1GAP, SMIM7, ZNF10

Down-regulated or lower (31):
ADAM18, AKR1C1, AMIGO2, APEH, API5, APOF, APRT, CACNA1I, CCHCR1, CSPG5, FKBP14, GTF2E2, HMGA2, IDUA, IMPG1, INTS9, ITIH4, LMO4, NPRL3, NRCAM, NRG1, NTRK2, RFC2, RHOA, SFN,
SLC19A4P, SOS2, STAMBP, TAPBPL, TERF2IP, TP53BP1

Gene list: CPC019 HA1E 6H-BRD-K60067222-10.0
